# Vax2 KO mouse GSE19626 sample 2368

Organism: Mus musculus
Source: Enrichr library Gene Perturbations from GEO
Set type: genes differentially expressed after knockdown, knockout, mutation or overexpression of the named gene
Resource: http://www.ncbi.nlm.nih.gov/geo/

Up-regulated or higher (294):
Eln, Pax3, Fbn1, Gm11767, Gm15085, Pdlim3, Mef2c, Spag4, Defb1, Slf1, Matn2, Tgfb1i1, Krt84, Actn2, GM2717, Tcl1b4, Keg1, P4ha2, Cyp2c54, Edaradd, F2rl2, Slc12a3, Rcan2, Otof, Peg10,
Eva1a, Ehhadh, Prss12, Ifi202b, Gfi1, Ldb3, Tmem120b, Casq2, Mmp17, Vmn1r51, Ptger1, Ca11, Aox4, Ifih1, Tnnt2, Ppbp, Galc, Ano10, Bnip3, N4bp2l1, Ostf1, Casp14, Bcan, Gm9779, Alpk3,
Tmeff2, Cngb1, Myl1, Slc2a8, Cnbd2, Pla2g7, Stard13, Cort, Tmem45a, Grik1, H2-T13, H2-DMb2, Clec1b, Dysf, Sorcs1, Zfpm2, Nrk, Akr1cl, Ficd, Hrh2, Upp1, Cdc50b, Foxd3, Gata1, Myh3,
Lst1, Arrb1, Tgfbr2, Or5p57, F630007L15Rik, Ccrl2, Serpinb9h, Tacr3, Tifa, Sec14l4, Upk2, Gstt2, Pcsk2, Ddc, Mlxipl, Zfy2, Tnnc2, Wt1, Atp2a1, Angptl7, AA675344, Hinfp, Alpk2, C77681, Arhgef3,
Ankra2, Pdk4, Tas2r108, Tex12, Apln, Trf, Gria2, Igfbp1, Cdhr1, Pxmp2, Zfp112, Cpz, Gja3, Cdh10, Meox1, Rad54l2, Alx3, Zim3, Epha4, Aff2, Pfn3, Tnni1, Btbd35f5, N4bp1, Sult1b1,
Abca2, F2rl1, Nrsn1, Itih3, Prxl2c, C79246, Glrb, Noxo1, Rasl2-9, 1200015M12Rik, St8sia2, C80060, Gpr83, 1700001G17Rik, Myot, Rasl10a, Abcb10, Penk, Slc18a3, Niban1, Galt, Sh3tc1, Olfml2b, Ebf2, Myd88,
Lep, Myh7, Slco1c1, Dmrt1, Lpar4, Mbd4, Abhd12, Il21r, Clstn2, Aldh1a2, F11, Hacl1, Tle2, Grp, Myl4, Lypd3, Ca8, Dgcr8, Acta1, Ly6f, Cyp26a1, Rilpl2, Jag1, Larp1b, Tnc,
Cypt1, Snhg11, Fgg, Csrp3, Myod1, Sash3, Il1f10, Tac1, Hspb2, Wnt2, Lcor, Ryr1, Msc, Myog, Slc35c1, Slc14a1, Gm1971, Dkk4, Nefh, Actc1, Apip, BC002189, Rps19, Piwil2, Serpine1,
Masp2, Abi3bp, Stk35, Sln, BC100451, Itgb4, Tmem181a, Plxdc1, Ccn3, Foxn1, Rian, Fgf18, Kcna5, Adgre1, D3Ertd246e, Gm10817, Pkdrej, Dleu2, Agap2, Rgs5, C1s1, Trim17, Mcm9, Tbx3, Cd274,
Dync1i1, Padi2, Mymk, Slc30a2, Chrna1, Lpxn, Ptpn20, Dach2, Itgb1bp2, Mylpf, Sox21, Sdr42e1, Slitrk1, Mybl1, Cga, Emb, Myoz2, Chrnb1, Mustn1, Cdh15, Pcdhb16, Pnpt1, Isg15, Zp2, Ttn,
Zfp146, Ifitm10, Afmid, Mir155, Tnnt1, Prl2c2, Mpl, Hoxc8, Calcb, Reg2, Rspo2, Cav3, Fbxo6, Crip3, Eif1ad6, Dlk1, Osgin1, Ptgir, Smtn, Gzmm, Fibin, Kcnq5, Agap1, Tmem263, 1700091H14Rik,
Wfdc15b, Usp17la, Colq, Kcne4, Map3k7cl, Acta2, Six1, Ccl22, Tnnc1, Tcfl5, Lce1a2, Jph1, Smpx, Gm20747, Myf5, Fgf21, Mybph, Cpa2, Tmem87a

Down-regulated or lower (306):
1810021B22Rik 3830403N18Rik A630072M18Rik Abcc3 Abcc9 Abcd1 Abcd2 Acot4 Adam11 Afg1l Agap3 Agpat3 Agtrap AIM1 Akr1c12 Aldh1a3 Angptl6 Anxa8 Anxa9 Dao Apba2 Apcdd1 Aqp2 Arg1 Arsi
Bnc1 Atf7ip BC051019 BC053393 Bcdin3d Blnk Bmal1 Bsn Bub1 C1ql1 C1qtnf3 C2 C77614 C79562 Cacna1b Cacng4 Calml3 Casp1 Casp4 Cbr3 Ccdc163 Cd207 Cd244a Cd46 Cd5l
Cdhr5 Cdiptos Cdk18 Cdk2ap2 Cdk5rap2 Ceacam10 Celsr3 Cep164 Ces2c Cfap184 Chodl Cldn23 Cldn6 Cldn7 Clec2i Cpn2 Crip1 Cst5 Ctla4 Ctrb1 Cxcl14 Cybrd1 D10Wsu159e D18ERTD232E D3Wsu167e
D8Ertd107e D8Ertd28e D9Ertd26e D9Ertd720e Dbndd2 Dcaf5 Defa31 Dll1 Dlx1as Dmap1 Dmc1 Dpep1 Dpep3 Dph1 Dpt Dtx1 Dyrk3 Echdc2 Edil3 Elmo1 Elovl7 Epop Eppk1 Eya1 Fbxo16
Fezf2 Fgf14 Fgf3 Fmn2 Fxyd5 Gabrp Gal Gamt Ganc Gapdhs Gbp3 Gdf1 Gga1 Ggnbp1 Gipc3 Gjb2 Gm10330 Gm9706 Gng3 Gpn2 Gpr84 Gprc5c Gpsm3 Grb14 Gria4
Grm1 Gsap Guca1b H1f10 Helz2 Hes5 Hmgcr Hnmt Hoxd9 Igfbpl1 Il12a Il1a Il27ra Ina Itga2 Kcnj10 Kera Klf12 Klhl1 Klk4 Krt14 Krt15 Krt19 Krt5 Krtap8-1
Krtcap3 Lat Lats1 Lats2 Lbx2 Lgr5 Lhx2 LOC100048499 LOC100135765 Lrp5 Lrp6 Map1lc3a Mcpt2 Met Mfap1a Mfng Mfsd8 Miip Mir692-1 Mmp20 Mmp7 Mmp9 Mog Mpp2 Mrnip
Mt2 Mup7 Mvp Mybl2 Ncoa2 Nhlh1 Nipsnap3b Nkap Notum Nr0b1 Nt5c3 OLFR64 Or13c7c Osbpl10 Ovol2 Pax1 Pcsk4 Perp Pfn1 Pgam2 Pgc Ggt1 Pglyrp1 Pidd1 Pik3c2g
Pitx3 Pkhd1l1 Pla2g2a Pld4 Plekhs1 Polr2f Pomt1 Potefam1 Ppl Prl3a1 Prss30 Prss8 Ptcra Ptf1a Ptgr3 Rab6b Rac3 Rap1gap Rbks Recql4 Rel Rhbdl3 Rhox2a Rhox4e Rhpn2
Ribc2 Rpl17 Rpl39l Rybp S100a6 Scel Scml2 Sdf2l1 Serpind1 Serping1 Sez6l Sgsm3 Sh2d3c Sla2 Slamf8 Slc10a3 Slc17a6 Slc1a2 Slc26a4 Slc26a5 Slc27a4 Slc75a1 Smoc1 Sncg Snhg16
Snx11 Sox18 Spo11 Sprr2d Mucl2 Srms Ssxb1 Stap1 Stard10 Stfa3 Stmn3 Sugct Sult2a2 Syn2 Syt3 T2 Tas2r119 Tbc1d17 Tcf7 Tekt2 Tenm2 Tepsin Tfap2d Tha1 Thpo
Tmem205 Tnfrsf13c Tnfrsf21 Tradd Trex2 Trim29 Tsga13 Tst Ttc8 Tubb3 Tulp1 Ucn2 Ushbp1 Vax2 Vgll1 Vip Vmn1r14 Vmn1r9 Vstm2a Wdpcp Wnk4 Wnt8a Wwc1 Xist Xlr5a
Yjefn3 Zbtb3 Zbtb45 Zdhhc14 Zfp81 Zfp954

Study: GSE19626
